Organism: Mus musculus
Source: Enrichr library RNAseq Automatic GEO Signatures Mouse
Set type: genes differentially expressed between conditions of a GEO RNA-seq study

Up-regulated or higher (250):
Grhl2, Cdh24, Mpzl3, Lad1, Dcbld1, Etv4, Tusc3, Sox4, Perp, Esrp1, Unc5b, Arhgef5, Zfp64, Ctbp2, Zdhhc5, Ptpn23, Cd9, Tor4a, Kif3c, Sfxn3, Bag2, Tead3, Ttll12, Jpt2, Spint2,
Tm4sf1, Gm10232, Plpp2, Itpr3, Igsf9, Pak1, Hmgcr, Ctnna1, Fbxl19, Synj2, Chmp4c, Pkm, Arhgef2, Tmc4, B4galt3, Xpnpep1, Ip6k2, Ncln, Smarcc1, Cdc42bpg, Ephb4, Fnbp1l, Myo1b, Spint1, Hs6st1,
Dlg5, Ezr, Serpine2, Ccnd1, Igf2r, Sdc4, Gm17546, Scap, S1pr2, Dlg3, Atp1a1, Mpzl1, Mmgt2, Zfp553, Cacnb3, Itgb4, Tnfrsf10b, Ano1, Kdm3a, Cux1, Epcam, Uaca, Gtf3c1, Akt1, Ovol2,
Cep170b, Rai1, Mex3a, Erbb2, Tmem254, Traf4, Sertad2, Dsc2, Aig1, Tnik, Ldlr, St14, Nars1, Lsr, Nsd2, Slc20a1, Cldn3, Gm28661, Rnf149, 2900026A02Rik, Ptk7, Setd5, Sqle, Ccdc68, Tab1,
Fblim1, AC149090.1, Vegfa, Epha1, Dctd, Midn, Flnb, Sirt6, Enpp1, Shroom2, Tuft1, Tjp2, Scrib, Trim8, Dhcr7, Rem2, Cxadr, Krt8, Gdpd5, Ero1a, Fubp3, Niban2, Tfap2a, Tes, Erf,
Pabpc1, Ccdc120, Cldn7, Glrx, Fhip1a, Stk25, Tmem63b, Lama5, Slc38a2, Gm17022, Tgfa, Plec, Kdm5b, Cdh1, Pcgf2, Plekha7, Git1, Sertad4, Atp6-ps, E2f3, Myo5b, Shf, Tpd52, Prss16, Slc35e3,
F11r, Bhlhe40, Rtkn, Plk2, Spats2, Cdk8, Mybbp1a, Fdps, Ptprk, Junb, Ano8, Rab25, Lrp5, Smtn, Sack1h, Pafah1b3, Reep4, Gipc1, Pcdh1, Dsg2, Gcn1, Eaf1, Skil, Krt18, Myo10,
Plxnb1, Cttn, Nck2, Igsf8, Knop1, Wwc1, Tcirg1, Map3k9, Pcgf3, Gm12070, Tgif1, Farp1, Plxnb2, Krtcap3, Dusp6, Tnk2, Dsp, Scd2, Hk1, Jup, Lratd1, Got2, Eps8l2, Trp53, Crip2,
Ddr1, Hook2, Foxp4, Spry2, Itga6, Myc, Slc2a1, Ier3, Ppp1r13l, Src, Nhsl3, Smarca4, Ndfip2, Sh3tc2, Frrs1, Tuba1c, Ggta1, Ank, Phlda1, Proser2, Cdc42bpb, Efna4, Sec61a1, Ephb3, Ulk3,
Serinc2, Pak4, Tmem132a, Mxi1, Smurf1, Cdcp1, Lrfn4, H4c12, Dusp7, Specc1, Dusp5, Cpe, Cttnbp2nl, Mier2, Gm4691, Kcnn4, Litaf, Sema4c, Zfp7, Myo1e, Kctd15, Ctxn1, Aopep, Slc6a8, Slc25a13

Down-regulated or lower (250):
Gnai1, Mrgprx2, Pfkfb1, Tpsab1, Irs3, Sucnr1, Btnl9, Fxyd1, Enpep, Trpv1, 1600014C10Rik, Lama2, Mcur1, Pnpla3, Cd300lg, Acss3, Ppp2r5a, Sfrp5, Ffar4, Mup3, Abcd2, Scg3, Plin5, Alb, Itgb7,
Pkd1l2, Gm10240, Igfbp6, Irf4, Paqr9, Naaa, TMEM28, Rbp4, Mup19, Lipe, Arxes2, Prkce, Kcnj14, Crtac1, Vnn3, Ces1f, Itk, Nnat, Wscd2, St6galnac5, Rps18-ps5, Adhfe1, Acadm, Mfng, Retn,
Amy1, Hadh, Fcor, Klb, Retnla, Cd3e, Rtn4rl1, Pxmp2, Ccdc3, Abca8a, Sycp3, N4bp2l1, Dlc1, Adcy5, Syp, Hnmt, Dhdh, Ptprd, Lrrc39, Polr3gl, Cd302, Mup10, Fcna, Akr1c14, Pparg,
Gpt, Crispld1, Arxes1, H2-Q10, Klf14, Apol7c, Cadm3, Oxtr, Acaca, Glb1l2, Gstz1, Alas1, Gpat3, Chrdl1, Adipoq, Mrgprg, Lyve1, Fitm2, Smpd3, Gpd1, Fmo5, Nrg4, Gm15519, Rgs7, Mrap2,
Slc1a5, Cldn15, Vat1l, Lctl, Ighv1-18, Adra1a, Tpte, Fgf10, Gm13394, Maob, Hspd1-ps4, Dpep1, Scn7a, Pnldc1, Mrgprb1, Gm13370, Lep, Tmem120b, Lpl, Plin1, Proca1, Ankef1, Cyp2c23, Prps1, Ighd,
Lims2, Bcl2l10, Cfd, Ffar2, Opcml, Tinag, Ear2, Orm1, Kcns3, Prr16, Krt36, Tmem179, Nnmt, Cyb5a, Sgcg, Akap19, Slc16a10, Nr1h3, Aoc3, Gm16485, Eepd1, Serpina3c, Mgl2, Hcn4, Olfml1,
Hcar1, Pank3, Adipor2, A530016L24Rik, Cpa3, Agtr1a, C130074G19Rik, Slco2b1, Cmklr2, Arl4a, Zbtb16, Adig, Ccr7, Angptl8, Hsd11b1, Kcnv2, Mogat1, Tshr, Ntrk2, Cma1, Cidec, Hoxc10, Agmo, Rgs6, Acsm5,
Pon1, Slc22a3, Bmp3, RP23-220F20.2, Kcnk3, Mlxipl, Orm3, Tph1, Kera, Isoc2a, Ctse, Timp4, Cmklr1, Prelp, Slc2a4, Prr32, Trhde, Ntrk3, Ppp1r1a, Hspa12a, Gsc, Sult1a1, Pck1, Mtarc1, Plin4,
Abhd15, Sgce, Mcpt4, Mrap, Iglc2, Slc36a2, Art3, Cebpa, Mpz, Cyp2e1, Dgat2, Slc16a7, Nat8l, Lat, Gys2, Steap4, Mup16, Rps18-ps6, Ndn, Negr1, Papss2, Adrb3, Ccl11, Mocs2, Ccdc69,
Ptger3, Fzd4, Sorbs1, Pgr, Acvr1c, Aldh1a7, Aifm2, Ces1d, Tmem45b, Rprml, Aamdc, Tmt1a, Mc2r, Topaz1, Ppp2r1b, Cyp4b1, Pnma6e, Aqp7, Dmrt2, Trarg1, Adamts19, Heph, B3galt2, Slc7a10, Slc43a1

Gene set: Deregulated Neunt Mammary Developed GSE132528 1
Study: GSE132528
